# Vinblastine (sulfate)_NCI-H2030

Organism: Homo sapiens
Source: Harmonizome dataset Tahoe Therapeutics Tahoe 100M Perturbation Atlas
Set type: drug perturbation
Association: gene-drug perturbation associations by differential expression of gene following drug perturbation
Measurement: gene expression by RNA-seq

Vinblastine (sulfate) perturbation in NCI-H2030 cell line (Tahoe Therapeutics)

Increased expression (100):
IGFBP3 FNDC3B FMNL2 BASP1 HSP90B1 NFAT5 PDIA3 PLOD2 WAC PHLDB2 RBM25 TRIO ARIH1 SAMD4A ZFAND3 FTL KTN1 CRIM1 P4HB EGFR SMOC1 COPA MCL1 PDE4D ALCAM
ERO1A ABL2 EIF1 HSP90AA1 UBR5 RBM39 TFG ARHGAP26 ZSWIM6 IL6 TRA2A VIM SMURF2 BIRC6 BRD2 ITCH AKAP13 POTEF CALM1 STC1 ZNF207 ZC3HAV1 DOCK4 MLLT10 CSNK1A1
PTPRJ AGAP1 PARD3 CCNY CCL5 KMT2E HERC4 ERBIN UGCG TBC1D8 NEBL B2M CALR MAP4K4 CNOT1 GPRC5A TAF15 HELZ UBA6 RNF145 GBE1 TPM3 HIVEP2 MYO1E SIK3
SLMAP HLA-B MRTFA TANC2 LDHA PPP6R3 UBASH3B PCBP2 DOCK5 FOXO3 MAP4K5 CALD1 PTPRM ATP2B1 GRB10 CCNL1 RAB1A KDM5B PUM2 BZW2 RBPJ ARID4B PPP1R12A SRSF11 RAB7A

Decreased expression (100):
- GRAMD1B (GRAM domain containing 1B)
- TXNRD1 (thioredoxin reductase 1)
- AKAP12 (A-kinase anchoring protein 12)
- TM4SF1 (transmembrane 4 L six family member 1)
- MT2A (metallothionein 2A)
- TMSB10 (thymosin beta 10)
- TFPI2 (tissue factor pathway inhibitor 2)
- HSPA8 (heat shock protein family A (Hsp70) member 8)
- RPL23 (ribosomal protein L23)
- AHNAK (AHNAK nucleoprotein)
- SLC38A2 (solute carrier family 38 member 2)
- CXCL8 (C-X-C motif chemokine ligand 8)
- PM20D1 (peptidase M20 domain containing 1)
- CYP1B1 (cytochrome P450 family 1 subfamily B member 1)
- TUBB (tubulin beta class I)
- FTH1 (ferritin heavy chain 1)
- RPL4 (ribosomal protein L4)
- KLF6 (KLF transcription factor 6)
- OSMR (oncostatin M receptor)
- THSD4 (thrombospondin type 1 domain containing 4)
- ITGA2 (integrin subunit alpha 2)
- DYNC1H1 (dynein cytoplasmic 1 heavy chain 1)
- RAD21 (RAD21 cohesin complex component)
- AGO2 (argonaute RISC catalytic component 2)
- RPS21 (ribosomal protein S21)
- ASPH (aspartate beta-hydroxylase)
- CFLAR (CASP8 and FADD like apoptosis regulator)
- ITGB1 (integrin subunit beta 1)
- DST (dystonin)
- TFPI (tissue factor pathway inhibitor)
- EEF2 (eukaryotic translation elongation factor 2)
- TUBA1B (tubulin alpha 1b)
- NPM1 (nucleophosmin 1)
- RPLP1 (ribosomal protein lateral stalk subunit P1)
- SEMA3A (semaphorin 3A)
- RPL19 (ribosomal protein L19)
- SLC7A11 (solute carrier family 7 member 11)
- PFDN2 (prefoldin subunit 2)
- DDX5 (DEAD-box helicase 5)
- RTN4 (reticulon 4)
- RPS19 (ribosomal protein S19)
- RPL8 (ribosomal protein L8)
- ETS1 (ETS proto-oncogene 1, transcription factor)
- EEF1A1 (eukaryotic translation elongation factor 1 alpha 1)
- AK1 (adenylate kinase 1)
- YWHAZ (tyrosine 3-monooxygenase/tryptophan 5-monooxygenase activation protein zeta)
- RPL26 (ribosomal protein L26)
- NAV3 (neuron navigator 3)
- RPS27 (ribosomal protein S27)
- PLEC (plectin)
- ROBO2 (roundabout guidance receptor 2)
- IGF2 (insulin like growth factor 2)
- RPL3 (ribosomal protein L3)
- SPTBN1 (spectrin beta, non-erythrocytic 1)
- TMEM117 (transmembrane protein 117)
- CREB5 (cAMP responsive element binding protein 5)
- RPS12 (ribosomal protein S12)
- SLC2A3 (solute carrier family 2 member 3)
- EEF1G (eukaryotic translation elongation factor 1 gamma)
- RACK1 (receptor for activated C kinase 1)
- BICC1 (BicC family RNA binding protein 1)
- IGF1R (insulin like growth factor 1 receptor)
- LOC112694756 (uncharaterized LOC112694756)
- ANKRD1 (ankyrin repeat domain 1)
- RPL32 (ribosomal protein L32)
- SEMA3C (semaphorin 3C)
- MTHFD1L (methylenetetrahydrofolate dehydrogenase (NADP+ dependent) 1 like)
- MAP1B (microtubule associated protein 1B)
- MAP3K20 (mitogen-activated protein kinase kinase kinase 20)
- FGB (fibrinogen beta chain)
- GLIS3 (GLIS family zinc finger 3)
- DSE (dermatan sulfate epimerase)
- MTHFD2L (methylenetetrahydrofolate dehydrogenase (NADP+ dependent) 2 like)
- PARK7 (Parkinsonism associated deglycase)
- UGDH (UDP-glucose 6-dehydrogenase)
- ADGRG6 (adhesion G protein-coupled receptor G6)
- HDLBP (high density lipoprotein binding protein)
- PTP4A1 (protein tyrosine phosphatase 4A1)
- PSMD2 (proteasome 26S subunit ubiquitin receptor, non-ATPase 2)
- PFKP (phosphofructokinase, platelet)
- BIRC3 (baculoviral IAP repeat containing 3)
- RPL12 (ribosomal protein L12)
- ERRFI1 (ERBB receptor feedback inhibitor 1)
- YME1L1 (YME1 like 1 ATPase)
- PHLDA1 (pleckstrin homology like domain family A member 1)
- HMOX1 (heme oxygenase 1)
- HDAC9 (histone deacetylase 9)
- S100A9 (S100 calcium binding protein A9)
- NCOA7 (nuclear receptor coactivator 7)
- RPS17 (ribosomal protein S17)
- LAMB1 (laminin subunit beta 1)
- STEAP1B (STEAP family member 1B)
- PITPNC1 (phosphatidylinositol transfer protein cytoplasmic 1)
- YWHAE (tyrosine 3-monooxygenase/tryptophan 5-monooxygenase activation protein epsilon)
- BICD1 (BICD cargo adaptor 1)
- MYH9 (myosin heavy chain 9)
- RPL30 (ribosomal protein L30)
- ATF4 (activating transcription factor 4)
- EIF4G3 (eukaryotic translation initiation factor 4 gamma 3)
- RPLP0 (ribosomal protein lateral stalk subunit P0)
